# Klrg1 Memory Combine Short-Lived GSE152841 2

Organism: Mus musculus
Source: Enrichr library RNAseq Automatic GEO Signatures Mouse
Set type: genes differentially expressed between conditions of a GEO RNA-seq study

Up-regulated or higher (250):
Il2rb, Ryk, Serpinb6b, Eea1, Sipa1, Ifngr1, Trps1, Sytl3, Nucb1, Igf2r, Lax1, Bcl2l1, Nsmaf, Hip1r, Dock9, Lrrk1, Atp10a, Adora2a, Hipk1, Gas7, Epha3, Myo1f, H2-Q7, Itga1, Septin11,
Atf6, S100a11, Casp1, Cd28, Nod1, Cxcr6, Tbl2, Tnfsf14, Dapk2, Adam19, Aplp2, Ccr5, Gdf11, Ly6c2, Anxa1, Sla, Nek7, Acsbg1, Nabp1, Baiap3, Nfatc2, Entpd1, Anxa2, Vim, Pim1,
Prf1, Gimap7, Atxn1, Serpina3g, Ttc39c, Cdk6, B4galt5, H2-D1, Fryl, Runx2, Stk39, Usp48, Kif13b, Heatr9, Cd7, Tbc1d4, Lsp1, Rbl2, Dmrta1, Ttc39b, Pik3ap1, Emp1, Il18r1, Akna, Prr13,
Hsp90b1, Nrp1, Chsy1, Id2, Ifng, Dusp5, Arhgap26, Sorl1, Atp2b4, Gsap, Ptpn22, Itgal, H2-K1, Ccnd3, Slc25a24, Lpin1, Tmem154, Peak1, Zeb2, Slc9a9, Cdc42ep3, Myo18a, Ccdc50, Rgs3, Pogk,
Gata3, Tbx21, Nkg7, Niban1, Rap1gap2, Samd3, Hip1, Calm2, Fyn, Gnptab, Rab8b, Nsd2, Gvin2, Itgb2, Gimap3, Tasl, Arhgap10, Trip4, Zdhhc2, Cd48, Klrc1, Ptpn13, S100a6, Sytl2, Itgb1,
Gng2, Ezh2, Cst7, Acot7, F2r, H2az1, Zbtb38, Il18rap, Hopx, Capn2, Fasl, Tnfaip3, Rnf138, Rab11fip4, Tnfrsf1b, Abcb1a, Lancl3, Raph1, St8sia4, H1f3, Prkx, Cxcr3, Atp2b1, Osbpl3, Gpr183,
Il7r, Efhd2, Cd44, Fgl2, Plscr1, Cd82, Ctla2a, Gbp3, Dock5, Bhlhe40, Naip2, Arap2, Zmiz1, Ahnak, Ctsd, St3gal6, Ptprj, Anxa6, Serinc3, P2rx7, Il10ra, Il2ra, Ly6a, Nbeal2, Tgoln1,
Dennd4c, 1700025G04Rik, Prex1, Eomes, Itga4, S100a4, AIM1, Ccr2, Vmp1, Prdm1, Cobll1, Zfhx2, Sntb2, Hs3st3b1, Ncald, Spn, Zyx, Cd160, Sub1, Laptm5, Ccl5, Gimap4, Rnf216, Klrc2, Cdh1,
Kcnk5, Gprin3, Ctsw, Stat4, Ptpn4, Ptpre, Mapre2, Itgax, Epha5, Mdfic, Apobr, Dennd4a, Srgn, Nptn, Ms4a4b, Heg1, Smad3, Ptpn3, Ssh1, Antxr2, Xylt1, Nhsl2, Iqgap2, Gramd1b, Pou6f1,
Gapdh, Smap1, Crot, Chst11, Ppp1r12a, Gvin-ps2, S100a10, Plek, Rora, Klrk1, Pfkp, Hmgb2, Ksr1, Slc4a7, Crtam, Gna15, Ifitm10, Rgs1, Slamf7, Lilrb4b, Ybx3, Ptpn11, Hspa5, Ikzf3, Lgals1

Down-regulated or lower (250):
Rras2, Trim56, Cyth3, Slc6a19, Rps6-ps4, Grap2, Rpl23, Gm12896, Rbm38, Cytip, Cyth1, Rpl5, Eng, Ighm, Sipa1l1, Rps20, Rps3, Top2b, Pik3ip1, Sh3pxd2a, Aff3, Calcrl, Igfbp4, Tpt1, Rps8, Fam241a,
Gm12895, Pde4b, Tspan32, Tlr1, Maml3, mt-Nd4, Cmah, Rps29, Igf1r, Scml4, Klf13, Npc2, Rps15, Ccr9, Ifngr2, Timp2, Rpl10, RP24-560O24.2, Rps7, Rps19, Gprc5b, Map7, Itk, Ssh2, Sfmbt2,
Tbl1x, Sorcs2, Tgfbr3, Sptbn1, Slc28a2b, Selenop, Tdrp, Rpl26, Ggt1, Rassf3, Tpr, Galnt6, Mettl9, Vps37b, Rab3ip, Cpm, Als2cl, St8sia1, Plekhg2, Cd2ap, Rps6, Dapl1, Etv3, Ccdc107, Hdac4,
Nedd4l, Ezr, Il6ra, Tmie, Gm15500, Rpl21, Rpl35a, H2-Ob, Rgs10, Rpl9, Rps9, Gramd4, Abca1, Usp28, Rpl31-ps8, Gpr146, Acvrl1, Pacsin1, Actn1, Rai1, Gramd1a, Kif1b, Rpl32, Pecam1, Smc6,
RP23-402O17.1, Chd4, Ldlrap1, Ppm1h, Rps17, Sesn3, Rpl28-ps1, Rps26, Dntt, Patj, Evl, Pdk1, Rpl4, Stt3b, Arhgef11, Rps3a1, Rpl37, Add1, St6gal1, Lef1, Cxxc5, H2-DMa, Rpl35, Rps28, Satb1,
Rpl6, Gsn, Rgcc, Foxo1, Aff1, Ehd1, Bach2, Lars2, Rpl28, Rpl3, Gm10275, App, Etnk1, Tubb5, Rpl36a, Pakap, Ncf1, Chst15, Setx, Ramp1, Ephx1, Slc16a5, Mtss1, Ago2, Sh3bp5,
Rps15a, Eef1b2, Arhgef1, Rapgef6, S1pr1, Akap13, Dpp4, Pde3b, Plekho1, Rplp1, Treml2, Sh3bp1, Stk4, Ablim1, Rpl31, Rpsa, Rps23-ps1, Eef1a1, Cd55, Dgka, Mturn, Ttc28, Rhoh, Filip1l, Rps14,
Rpl13, Tgtp1, Kcna2, Bcl9l, Rplp0, Ccr7, Tcf20, Rps23, Rpl7, Trib2, Foxp1, Sell, Rps24, Bcl9, Ndrg3, Cnr2, Tet1, Pip4k2a, Rasgrp1, Bend4, Rpl15, Ikzf1, Slc43a2, Rere, Il6st,
Tpt1-ps3, N4bp2, Atp1b1, Rps27a, Rps25, Inpp4b, Lipa, Foxk1, Tcf7, Gm4332, Eef1g, Art4, Rps4x, Limd2, Dag1, Irs2, Vipr1, Map4k4, Ikbke, Add3, Tanc1, Ift80, Rps16, Tet3, Klf7,
Fam78a, Enc1, Dgkd, Gtf2i, Dph5, Smarca2, Sesn1, Tsc22d3, Itgae, Rflnb, Cox7a2l, Smc4, Peli1, Rpl34, Nsg2, Smad1, Slc12a7, Ets2, Afap1, Ttc3, Rapgef4, Rpl8, Rpl10a, Rpl19

Study: GSE152841
